# Dapagliflozin ((2S)-1,2-propanediol, hydrate)_HCT15

Organism: Homo sapiens
Source: Harmonizome dataset Tahoe Therapeutics Tahoe 100M Perturbation Atlas
Set type: drug perturbation
Association: gene-drug perturbation associations by differential expression of gene following drug perturbation
Measurement: gene expression by RNA-seq

Dapagliflozin ((2S)-1,2-propanediol, hydrate) perturbation in HCT15 cell line (Tahoe Therapeutics)

Increased expression (100):
HSP90B1, HSPA5, AHNAK, FAT1, GBE1, ERO1A, P4HB, PCBP2, DSCAM, ENO1, ERRFI1, MYH9, NDRG1, SCD, PGK1, P4HA1, TXNRD1, CANX, GOLGA4, HSP90AB1, PRELID2, MED13L, SETD5, FHIP1A, TPM4,
ZNF292, PLOD2, CTNND1, SMG1, LDHA, KRT18, COPB1, ZFAND3, RBM39, ANKRD11, TM9SF3, GARS1, HSPA9, SLC7A11, TBC1D22A, GFPT1, PLAUR, HELZ, CLTC, TNKS, TNFRSF10B, COPA, IARS1, YWHAZ, DLG1,
APP, BNIP3L, KMT2C, HNRNPU, RAB1A, YME1L1, RLF, FNDC3B, PDIA3, APBB2, EEF2, PIK3C2A, PRKDC, TAF15, UBA6, PTMA, SEC31A, RBPJ, NPM1, BBX, UBR5, EIF4G2, MARCHF6, MCL1, PTGES3,
USP34, SUCO, GOLGB1, NUP58, BIRC6, NFAT5, OGA, FDPS, SEC24D, FHIT, HOOK2, DSPP, PUM1, LPP, CNOT2, RAD51B, YEATS2, PAN3, NF1, RPL3, CTNNA1, MATR3, WDR45B, INSIG2, WAC

Decreased expression (100):
- GAPDH (glyceraldehyde-3-phosphate dehydrogenase)
- FTL (ferritin light chain)
- MT2A (metallothionein 2A)
- TMSB10 (thymosin beta 10)
- RPLP1 (ribosomal protein lateral stalk subunit P1)
- RPS19 (ribosomal protein S19)
- RPS6 (ribosomal protein S6)
- RPL35A (ribosomal protein L35a)
- RPS8 (ribosomal protein S8)
- EGR1 (early growth response 1)
- RPL36 (ribosomal protein L36)
- INTS6 (integrator complex subunit 6)
- RPL26 (ribosomal protein L26)
- LOC112694756 (uncharaterized LOC112694756)
- RPL37A (ribosomal protein L37a)
- RPS3 (ribosomal protein S3)
- MIDN (midnolin)
- RPL34 (ribosomal protein L34)
- RPS27 (ribosomal protein S27)
- RPS29 (ribosomal protein S29)
- RPLP2 (ribosomal protein lateral stalk subunit P2)
- RPL5 (ribosomal protein L5)
- RPS12 (ribosomal protein S12)
- RPS17 (ribosomal protein S17)
- RPL12 (ribosomal protein L12)
- RPL9 (ribosomal protein L9)
- RPL28 (ribosomal protein L28)
- RPL27 (ribosomal protein L27)
- RPL17-C18orf32 (RPL17-C18orf32 readthrough)
- CEMIP2 (cell migration inducing hyaluronidase 2)
- RPL13A (ribosomal protein L13a)
- RPL23 (ribosomal protein L23)
- PPP1R10 (protein phosphatase 1 regulatory subunit 10)
- CALM1 (calmodulin 1)
- UBA52 (ubiquitin A-52 residue ribosomal protein fusion product 1)
- TIMP1 (TIMP metallopeptidase inhibitor 1)
- RPS15 (ribosomal protein S15)
- LRRC23 (leucine rich repeat containing 23)
- UQCRB (ubiquinol-cytochrome c reductase binding protein)
- LOC102724023 (glutamine amidotransferase class 1 domain containing 3B)
- NABP1 (nucleic acid binding protein 1)
- PCDH7 (protocadherin 7)
- RPL31 (ribosomal protein L31)
- SRSF11 (serine and arginine rich splicing factor 11)
- RPL35 (ribosomal protein L35)
- FN1 (fibronectin 1)
- RPS25 (ribosomal protein S25)
- ACTG1 (actin gamma 1)
- COX5A (cytochrome c oxidase subunit 5A)
- RPS21 (ribosomal protein S21)
- RPS27A (ribosomal protein S27a)
- RPL7A (ribosomal protein L7a)
- RPL18 (ribosomal protein L18)
- RPL19 (ribosomal protein L19)
- ZSWIM6 (zinc finger SWIM-type containing 6)
- PHF14 (PHD finger protein 14)
- PDE4D (phosphodiesterase 4D)
- SLC38A2 (solute carrier family 38 member 2)
- GPX4 (glutathione peroxidase 4)
- RPS4X (ribosomal protein S4 X-linked)
- POU2F2 (POU class 2 homeobox 2)
- PRH1 (proline rich protein HaeIII subfamily 1)
- RPS16 (ribosomal protein S16)
- NSA2 (NSA2 ribosome biogenesis factor)
- HLA-B (major histocompatibility complex, class I, B)
- SEC61G (SEC61 translocon subunit gamma)
- SLCO1B3-SLCO1B7 (SLCO1B3-SLCO1B7 readthrough)
- PCF11 (PCF11 cleavage and polyadenylation factor subunit)
- SLC25A3 (solute carrier family 25 member 3)
- BZW2 (basic leucine zipper and W2 domains 2)
- SPDYA (speedy/RINGO cell cycle regulator family member A)
- TGFB1 (transforming growth factor beta 1)
- RPS20 (ribosomal protein S20)
- POLN (DNA polymerase nu)
- SCAPER (S-phase cyclin A associated protein in the ER)
- DNAJC8 (DnaJ heat shock protein family (Hsp40) member C8)
- TUBB4B (tubulin beta 4B class IVb)
- MRPS6 (mitochondrial ribosomal protein S6)
- KDM3B (lysine demethylase 3B)
- RPL37 (ribosomal protein L37)
- PRDX2 (peroxiredoxin 2)
- FGF18 (fibroblast growth factor 18)
- RPS10 (ribosomal protein S10)
- STC1 (stanniocalcin 1)
- NSUN6 (NOP2/Sun RNA methyltransferase 6)
- S100A10 (S100 calcium binding protein A10)
- GPC5 (glypican 5)
- RPL30 (ribosomal protein L30)
- EPAS1 (endothelial PAS domain protein 1)
- LAMTOR5 (late endosomal/lysosomal adaptor, MAPK and MTOR activator 5)
- TPT1 (tumor protein, translationally-controlled 1)
- STPG4 (sperm-tail PG-rich repeat containing 4)
- RPS14 (ribosomal protein S14)
- ABCF1 (ATP binding cassette subfamily F member 1)
- FOSB (FosB proto-oncogene, AP-1 transcription factor subunit)
- ELF3 (E74 like ETS transcription factor 3)
- ANKMY1 (ankyrin repeat and MYND domain containing 1)
- LGALS1 (galectin 1)
- PFN1 (profilin 1)
- VIM (vimentin)
